Gene set: Gemcitabine_KATO III
Species: Homo sapiens
Database: Harmonizome dataset Tahoe Therapeutics Tahoe 100M Perturbation Atlas
Description: Gemcitabine perturbation in KATO III cell line (Tahoe Therapeutics)
Set type: drug perturbation
Association: gene-drug perturbation associations by differential expression of gene following drug perturbation
Measurement: gene expression by RNA-seq

Increased expression (100):
LMO7, HSP90AA1, GDA, HNRNPA2B1, B2M, CEACAM5, LPP, MYOF, LCN2, MBNL2, TXNRD1, DSPP, PPP1R15A, TIPARP, CDK6, ANXA1, ITGA6, NEDD4L, SPTBN1, APLP2, RPS12, KLHL29, HSPA8, GCLC, SMAD3,
TJP1, ARHGAP32, PTPRK, FTL, MBNL1, KLF5, MB21D2, FTH1, IFI6, DST, HSP90AB1, HYOU1, GULP1, DSTN, TNFRSF21, SLK, RPS6, NCEH1, SLTM, HSPA5, PCSK5, SRRM2, NFE2L1, PDLIM5, EZR,
ZSWIM6, RPL26, SQSTM1, SEPTIN9, SOS1, EEPD1, RPS17, MYO1E, DNAJA1, OSBPL10, AHR, SLC38A2, INTS6, DNAJC3, YWHAG, ADGRF1, SYNE2, NQO1, SRP14, EEF1A1, STAT1, RPS7, LHFPL2, EGFR, SP100,
CRIM1, CALM2, TBC1D8, HUWE1, TGFA, PRDX1, SPTAN1, RUNX1, HDAC9, CALM1, GALNT5, TPM3, HSPH1, LAMA4, RPL11, ATXN1, NARS1, MGAM2, NFAT5, ROCK2, GAREM1, TMED2, RPS25, FNDC3B, EIF1

Decreased expression (100):
GAPDH NPSR1 TMSB10 PTMA FGFR2 NDRG1 PGK1 AHNAK CEMIP HSP90B1 WDR45B H1-0 SCD ANLN HSD17B12 RPS21 AGR2 P4HB S100A9 KRT8 KDM3A LOC112694756 GMDS S100A6 ERO1A
ARL6IP1 GARS1 RBM39 ITGB4 S100A10 UBC ACTN4 RPL35A INSIG1 KRT7 ZNF292 TOP2A SMC4 ASNS RPLP1 TMEM123 GNAS ZMYND8 PRELID2 FDFT1 P4HA1 AUTS2 ELF3 ST14 DLG1
EGLN3 ACSS2 RPS27A SREBF2 PDIA4 H3-3B RPL23 RRBP1 BCL2L1 FAM13A GPRC5A RPS19 MKI67 RPL34 PFN1 RAB6A ATF5 EPCAM CLDN7 RAB1A PRSS3 RPL38 RNF43 KRT17 CCNY
AVL9 SLC2A1 VEGFA NEDD9 LMNA ACSL3 ACACA CD46 TMPRSS4 PPDPF TM4SF1 ETV6 KRT18 SETD5 FASN DEK NUCKS1 TPD52 JUP MDK TMBIM1 SPINT2 NPEPPS PRKCA TNRC18
